Gene list: SLC4A11
Species: Homo sapiens
Database: Harmonizome dataset LINCS L1000 CMAP CRISPR Knockout Consensus Signatures
Description: solute carrier family 4, sodium borate transporter, member 11. This gene encodes a voltage-regulated, electrogenic sodium-coupled borate cotransporter that is essential for borate homeostasis, cell growth and cell proliferation. Mutations in this gene have been associated with a number of endothelial corneal dystrophies including recessive corneal endothelial dystrophy 2, corneal dystrophy and perceptive deafness, and Fuchs endothelial corneal dystrophy. Multiple transcript variants encoding different isoforms have been described. [provided by RefSeq, Mar 2010] (NCBI Entrez Gene Database, 83959)
Link: https://ncbi.nlm.nih.gov/gene/83959
Set type: gene perturbation
Association: gene-gene associations by differential expression of gene A following perturbation of gene B
Measurement: gene expression by L1000 assay

Increased expression (249):
LTF, S100P, GLOD4, TNNT1, CSTA, MYBPC1, GATM, LYZ, FGFR3, SNCA, GUCY2C, FABP7, NQO1, S100A8, AKAP7, TTN, SLC15A2, MYL1, TNNC1, DCXR, ALCAM, KCNJ16, IMPA2, S100A12, CSRP3,
MB, CXCL12, ANPEP, PAK1, NTS, COQ8A, MYL2, PITX3, CFI, CKM, TIMM17B, TCN1, MSMB, BBOX1, LGALS13, SLN, CLDN10, PTPRN2, MUC5AC, WNT5A, FXYD3, H1-10, SELL, AKR1C3, ALDH1A1,
ANO10, RGS4, BLVRB, IDE, PNMA2, MAMLD1, F3, BASP1, IDH2, ACTA1, BIN1, NEBL, GPX2, S100A9, DAPK1, YWHAE, MYOT, PEG3, NHERF1, GCA, VCAN, HBD, MSLN, GLUD1, TACSTD2,
SUB1, KLHL41, SLC4A1, TLR4, LCN2, SLC4A4, ADAM28, FHL1, RARRES1, MYL11, P3H2, MT1F, SULT1C2, SORD, NAV3, CSGALNACT1, SLC2A5, ADD3, CALB1, DIRAS3, MYOM2, SMAGP, ID4, PCSK1N, SERPINA1,
RNASE2, ECHS1, TPM3, PPM1H, PIP5K1B, TNNC2, VNN1, NIBAN1, DEFA4, AZGP1, AK5, GLUD2, TIMM9, MEF2C, GLDC, IFIT1, TST, ELANE, DLK1, TMEM38B, CEP55, PLBD1, TSPAN8, PADI2, ITGAM,
TNNI2, ATP2A1, TIMM22, GYPC, NR2F2, MYH2, TARP, PBX1, AK4, ALDH3A1, SLC22A4, DOK5, PDZK1, MYL3, AKR7A2, CST3, BIRC5, EPAS1, LDB3, SMPX, MGAM, COG7, DDX11, PHLDA1, SULF1,
SLC25A11, AKR7A3, ATP8B4, NRXN2, CREB3L1, SLC25A37, GYG1, PDE4B, HOPX, MME, CEP15, BTK, NREP, TNNI1, MSRB2, TRIB2, GABRP, PTPRZ1, CYP2C18, CLIC3, MYOZ1, CDH2, KYNU, ABLIM1, GAS1,
LST1, ZFP36L2, MT1H, ENO3, TCEAL1, ZDHHC6, FBP1, VSNL1, CDK14, GMPR, TNFSF10, PCTP, FCER1A, ALAS2, LILRA2, DES, MT1G, NUSAP1, CLEC11A, TPK1, BPI, SPRR3, PAH, SLC17A3, NDRG2,
MYOZ2, COX15, PPP1R3C, PDE8B, POLE2, ALOX5AP, MT1E, RNASE6, CADPS2, FLOT2, BIN2, DIO1, EAF2, ZEB2, FOSL2, DKK1, TEAD4, OPHN1, HERC5, MTMR11, ELF3, GPR183, EFHD2, FAR2, MYL4,
RNF128, PYGM, NFE2, ARG1, TLR1, CD302, FHIT, SLF2, ACTN2, PITX1, CTSG, CYP4F3, AZU1, IGF1, CD74, MS4A3, NIPSNAP1, CCK, MUC5B, SRGN, IL1RN, FBXL7, GPD1L, MSH2

Decreased expression (250):
GAPDH, CD40, DEGS1, GNAS, TFPI2, NVL, FABP4, TIMP3, PTK2, USP7, UGT2B17, SLC39A8, MMP1, CAV1, FTH1, KRT14, JMJD6, MYO6, S100A2, AMIGO2, MYO1B, COMP, FRYL, POLG2, INSM1,
COL6A1, GNG11, FRZB, ZG16, DSP, TPD52, SMAD7, BRD2, ADH1B, SLC20A1, SERPING1, LAMB1, CXCL14, SNAI2, RGS16, GREM1, LAMB3, GAL, COL6A2, LIMCH1, GEM, HOXD1, MCAM, MSX1, MCOLN1,
MMP3, CHD4, CARMIL1, LEFTY1, GCG, ADGRF5, CTSK, MIR22HG, ITGAV, AUTS2, CTSZ, TGFBI, L1CAM, MYO1D, JAM3, RNASE1, CNIH4, PLAAT3, ARHGAP29, ATP1B3, PDPK1, MYO1E, DCLK1, S100A10, SLC26A3,
LCP1, NUAK1, MAOA, MS4A12, CST6, INHBA, CAMK2N1, MUC2, ACKR3, FN1, CA12, MMD, CHMP2A, AGAP1, SERINC5, NAA15, NPC1, RGS5, GPR88, SCGB2A2, CLEC3B, ABCG1, CEACAM7, IER5, SLC26A2,
PRKAR2B, ASS1, ANGPT2, AOC3, PLEKHM1, ANKRD11, FNBP1, RUNX3, RAPGEF5, AGO3, HMOX1, GPX3, PMP22, HAUS3, RFTN1, PMEPA1, WSB1, KLC1, ANKS1A, RAB9A, DKFZP586I1420, PNN, MET, DOCK9, CLCA1,
TOB1, SWAP70, TDP2, EFNA1, SPARCL1, ID3, LAMC2, CD99, TSC22D1, TSC22D2, PEG10, CASD1, LCK, TAC1, ST3GAL1, MFAP4, MMP10, CLDN3, HSPG2, AMDHD2, PPP1R16B, EMP1, HLA-DQB2, MMP2, CADM1,
GPR87, THOC2, CCL19, LRRFIP1, BEX4, ARMCX3, MMP9, STAB1, PAX5, HNRNPH3, ACKR1, KLF13, ATP9A, GNA11, WASL, IL11, WDR26, EIF2S3, EFNB2, MEX3C, KRT17, ESR1, ATP5ME, FBLN2, COL11A1,
PLS3, CXCL9, SOX4, TSPAN13, GUSBP3, SLCO3A1, PPL, ASPN, ZC3HAV1, MOB4, GUCA2A, PLIN1, FBXW12, NBPF10, CLEC2B, APOD, PLVAP, H2BC5, ABCA8, EIF5B, MCM2, WWC3, CTNND1, DNAJA1, IGF2R,
NDUFB4, XIC, KDM6A, CHP2, PUM1, AMOTL2, CACNA2D2, KRT19, ADIPOQ, FAM13A, ADAMDEC1, REEP1, SIDT2, DHDDS, MBL2, POU2AF1, ISG15, MYH11, TSPAN15, LRRC1, CRY1, PSMF1, SC5D, SKIC2, G0S2,
IP6K2, KCNK3, RALGAPA1, CST1, NOTCH1, JAG1, ADGRG2, HEY1, KIF1A, CD9, SLIT1, MPDZ, ASPH, SFPQ, BMP2, PLPP1, RALGDS, H1-2, HSPA1A, STK39, CAV2, TBC1D16, PIK3C2A, KDR, SRSF10
